Posaconazole_NCI-H460
Homo sapiens, Harmonizome dataset Tahoe Therapeutics Tahoe 100M Perturbation Atlas

Posaconazole perturbation in NCI-H460 cell line (Tahoe Therapeutics)

Set type: drug perturbation
Association: gene-drug perturbation associations by differential expression of gene following drug perturbation
Measurement: gene expression by RNA-seq

Increased expression (100):
- EFNA5 (ephrin A5)
- MYOF (myoferlin)
- ESYT2 (extended synaptotagmin 2)
- DST (dystonin)
- ASPH (aspartate beta-hydroxylase)
- GBE1 (1,4-alpha-glucan branching enzyme 1)
- SPTBN1 (spectrin beta, non-erythrocytic 1)
- ELL2 (elongation factor for RNA polymerase II 2)
- LIMCH1 (LIM and calponin homology domains 1)
- SCD (stearoyl-CoA desaturase)
- GDA (guanine deaminase)
- FLNB (filamin B)
- CDH11 (cadherin 11)
- EPB41L3 (erythrocyte membrane protein band 4.1 like 3)
- PM20D1 (peptidase M20 domain containing 1)
- DYNC1H1 (dynein cytoplasmic 1 heavy chain 1)
- TXNRD1 (thioredoxin reductase 1)
- ZC3HAV1 (zinc finger CCCH-type containing, antiviral 1)
- NEK7 (NIMA related kinase 7)
- TRIO (trio Rho guanine nucleotide exchange factor)
- FN1 (fibronectin 1)
- DGKD (diacylglycerol kinase delta)
- MCL1 (MCL1 apoptosis regulator, BCL2 family member)
- PGK1 (phosphoglycerate kinase 1)
- SPAG9 (sperm associated antigen 9)
- FAM13A (family with sequence similarity 13 member A)
- FNDC3B (fibronectin type III domain containing 3B)
- OGA (O-GlcNAcase)
- SAMD4A (sterile alpha motif domain containing 4A)
- SLC39A8 (solute carrier family 39 member 8)
- EZR (ezrin)
- BASP1 (brain abundant membrane attached signal protein 1)
- NRCAM (neuronal cell adhesion molecule)
- CD109 (CD109 molecule)
- SLC38A2 (solute carrier family 38 member 2)
- PDE4D (phosphodiesterase 4D)
- SEMA3A (semaphorin 3A)
- USP9X (ubiquitin specific peptidase 9 X-linked)
- RTN4 (reticulon 4)
- ERRFI1 (ERBB receptor feedback inhibitor 1)
- ANXA1 (annexin A1)
- TBC1D8 (TBC1 domain family member 8)
- ENO1 (enolase 1)
- NAMPT (nicotinamide phosphoribosyltransferase)
- RBM39 (RNA binding motif protein 39)
- SLC2A3 (solute carrier family 2 member 3)
- TMSB10 (thymosin beta 10)
- NDRG1 (N-myc downstream regulated 1)
- MGAT5 (alpha-1,6-mannosylglycoprotein 6-beta-N-acetylglucosaminyltransferase)
- LDHA (lactate dehydrogenase A)
- DDIT4 (DNA damage inducible transcript 4)
- DCBLD2 (discoidin, CUB and LCCL domain containing 2)
- TOP2A (DNA topoisomerase II alpha)
- CENPF (centromere protein F)
- NBAS (NBAS subunit of NRZ tethering complex)
- SMYD3 (SET and MYND domain containing 3)
- CTSC (cathepsin C)
- ATXN1 (ataxin 1)
- NPAS2 (neuronal PAS domain protein 2)
- GRB10 (growth factor receptor bound protein 10)
- FTL (ferritin light chain)
- HNRNPA2B1 (heterogeneous nuclear ribonucleoprotein A2/B1)
- PCBP2 (poly(rC) binding protein 2)
- BCAR3 (BCAR3 adaptor protein, NSP family member)
- DOCK4 (dedicator of cytokinesis 4)
- MTR (5-methyltetrahydrofolate-homocysteine methyltransferase)
- GRAMD1B (GRAM domain containing 1B)
- CRIM1 (cysteine rich transmembrane BMP regulator 1)
- MT2A (metallothionein 2A)
- USP34 (ubiquitin specific peptidase 34)
- CTBP2 (C-terminal binding protein 2)
- PCBP3 (poly(rC) binding protein 3)
- SDK1 (sidekick cell adhesion molecule 1)
- NPM1 (nucleophosmin 1)
- PJA2 (praja ring finger ubiquitin ligase 2)
- ANKRD11 (ankyrin repeat domain 11)
- CXCL8 (C-X-C motif chemokine ligand 8)
- BRWD3 (bromodomain and WD repeat domain containing 3)
- SREBF2 (sterol regulatory element binding transcription factor 2)
- POLR2A (RNA polymerase II subunit A)
- BIRC6 (baculoviral IAP repeat containing 6)
- ITGB1 (integrin subunit beta 1)
- EEF2 (eukaryotic translation elongation factor 2)
- AVL9 (AVL9 cell migration associated)
- PHF21A (PHD finger protein 21A)
- PDGFA (platelet derived growth factor subunit A)
- ZEB2 (zinc finger E-box binding homeobox 2)
- RAPGEF2 (Rap guanine nucleotide exchange factor 2)
- KMT2C (lysine methyltransferase 2C)
- YWHAE (tyrosine 3-monooxygenase/tryptophan 5-monooxygenase activation protein epsilon)
- RPH3AL (rabphilin 3A like (without C2 domains))
- TAF15 (TATA-box binding protein associated factor 15)
- KMT2E (lysine methyltransferase 2E (inactive))
- MORF4L2 (mortality factor 4 like 2)
- HNRNPA1 (heterogeneous nuclear ribonucleoprotein A1)
- NIPBL (NIPBL cohesin loading factor)
- CALU (calumenin)
- CTIF (cap binding complex dependent translation initiation factor)
- AGFG1 (ArfGAP with FG repeats 1)
- ZNF292 (zinc finger protein 292)

Decreased expression (100):
VIM, CD55, PDE3A, TPT1, DPP10, GAPDH, RPS6, PTMA, MAML3, ADAMTS6, CYP1B1, ACTG1, ANTXR1, ATP1B3, RPS8, RPS24, HLA-B, RPL36A, SOX4, RPS23, ASTN2, CDH13, INHBA, PLEKHA5, CD44,
DHRSX, STC1, SLC44A1, RPL31, ARIH1, VDAC1, HERC4, ADARB2, PLCB1, KIAA0825, CADM2, PAPPA, R3HDM2, S100A10, RPL26, PCDH9, RPL39, ZBTB20, RPS27, RANBP17, POTEF, RPS16, CUX1, ASH1L, BTG1,
TFPI2, PITPNC1, SMAD2, PRKN, RPL8, AGAP1, RPL28, LSAMP, IL6, RPS29, CHL1, NR4A2, RPLP2, HSPA5, LOC102724023, EXT1, PCED1B, HLA-A, VTI1A, AEBP2, MAF, SOX6, PNRC1, PCDH15, RBM3,
RPS14, HDAC8, THSD4, OGDH, MAP1B, ERC2, RPS28, RPS25, EIF5B, ITGA2, HSP90B1, ESM1, XPR1, ATRX, WNT2B, RPS15, BZW1, P4HB, RPLP1, KCNMA1, TBCA, RPS27A, RASAL2, ATP9B, SUMF1
